Organism: Homo sapiens
Source: Enrichr library LINCS L1000 Chem Pert
Set type: genes differentially expressed after treatment with a drug or compound
Resource: https://clue.io/

Up-regulated or higher (161):
ABCG1, ADAMTS1, ADH1B, ADIRF, ADRB2, AIDA, ALDH5A1, ANKRD36B, AQP1, AQP9, AREG, ASPN, ASS1, ATF3, BCL11A, BLNK, C3, C5, CCL20, CCL4, CD3D, CD55, CD84, CD9, CDCP1,
CDKN1C, CEACAM6, CFB, CHN1, CILP, CLEC2B, CLIC2, COBLL1, COL10A1, COL11A1, CPB1, CPE, CSRP2, CTTN, CXCL8, DENND1B, DEPTOR, DUSP4, EFEMP1, EGFL6, EGR1, EGR3, ENO2, EPB41L4B, EPCAM,
ERBB4, EXPH5, F11R, F13A1, F2RL1, FBLN1, FCER1G, FCGR1BP, FCGR3B, FGFR3, FGL2, FMO2, FOS, FOSB, FRY, FYB1, FZD5, GADD45B, GALNT6, GPC4, GPM6A, GPNMB, GRB14, GREM1, GUCY1A1,
GUK1, GULP1, GUSBP3, H1-2, HGF, HLA-DPA1, HLA-DQA1, HOXD1, HSD11B1, IER3, IFITM1, IL18, IL1B, IL7R, ITM2C, KCNS3, KRAS, KRT18, LCN2, LOC100170939, LOX, LTBP1, MAN1A1, MAOA, MAPK13,
MDFIC, MFAP5, MMP9, MS4A4A, MXRA7, MYO5C, NCF2, NMU, NR4A1, NR4A2, NR4A3, OLR1, P2RX5, PCDH7, PDE2A, PDZD2, PERP, PLA2G2A, PLBD1, PLLP, PPT1, PRF1, PRKCQ, PRSS21, PTPRC,
RAB17, RAPGEF5, RARRES2, RBP4, RGCC, RHOBTB3, RNF130, S100A8, SERPINF1, SFRP4, SLC39A8, SLC6A8, SORL1, SPINT1, SPON1, ST18, ST6GALNAC5, SYNGR2, TCTN1, TFPI, TFPI2, TPP1, TPSAB1, TPSB2, TSPAN13,
TTC3, TUSC3, TYROBP, UTP14A, VAV3, VNN1, VSIG4, WFDC2, WLS, XIST, ZNF331

Down-regulated or lower (83):
XBP1, CALML3, NUP62, SYNCRIP, ADO, KRT15, ABL1, SRC, HSPA1A, HMGCS1, FABP7, PSMD11, EIF5A, KDM5D, PUF60, KRT14, YWHAE, TIMM9, MSMB, MARCKS, HNRNPM, KDM3A, UBE2C, CCNA2, JCHAIN,
UBE2S, HMOX1, MYBPC1, ATF5, CDC42EP4, DNAJA3, IDI1, DKK1, CDC20, MARCKSL1, AKR1B10, DDX3Y, IGKV1-5, SOX9, PTX3, RTCB, DDIT4, PACSIN2, HSPA8, TXLNA, KRT7, RAE1, NTRK2, SRSF1, GRB10,
KIFBP, SMC4, LIMA1, ACBD3, FZD7, PSMG1, EIF1AY, KRT6B, PEX11A, CSE1L, GLDC, BASP1, PCNA, GABRP, USP22, CD24, S100A7, BTG1, PNP, DNAJB1, CALML5, KCNJ16, POU2AF1, TYMS, TSPYL5,
ARHGEF2, TXNRD1, TRAM2, SCAND1, GLOD4, HOXC6, RPS4Y1, CAB39

Gene set: LJP006 HS578T 24H-CGP-60474-0.12
